Organism: Homo sapiens
Source: Harmonizome dataset Tahoe Therapeutics Tahoe 100M Perturbation Atlas
Set type: drug perturbation
Association: gene-drug perturbation associations by differential expression of gene following drug perturbation
Measurement: gene expression by RNA-seq

Increased expression (100):
- HSP90AB1 (heat shock protein 90 alpha family class B member 1)
- DST (dystonin)
- EEF2 (eukaryotic translation elongation factor 2)
- SEMA3C (semaphorin 3C)
- ERC1 (ELKS/RAB6-interacting/CAST family member 1)
- YAP1 (Yes1 associated transcriptional regulator)
- ZFAND3 (zinc finger AN1-type containing 3)
- EIF4A2 (eukaryotic translation initiation factor 4A2)
- HIVEP2 (HIVEP zinc finger 2)
- USP34 (ubiquitin specific peptidase 34)
- LRBA (LPS responsive beige-like anchor protein)
- TSC22D2 (TSC22 domain family member 2)
- EIF4G1 (eukaryotic translation initiation factor 4 gamma 1)
- HNRNPA1 (heterogeneous nuclear ribonucleoprotein A1)
- HSPA8 (heat shock protein family A (Hsp70) member 8)
- RAB7A (RAB7A, member RAS oncogene family)
- UAP1 (UDP-N-acetylglucosamine pyrophosphorylase 1)
- JMJD1C (jumonji domain containing 1C)
- ZSWIM6 (zinc finger SWIM-type containing 6)
- ANK2 (ankyrin 2)
- TRIO (trio Rho guanine nucleotide exchange factor)
- HMGA2 (high mobility group AT-hook 2)
- EHBP1 (EH domain binding protein 1)
- DSCAM (DS cell adhesion molecule)
- FXR1 (FMR1 autosomal homolog 1)
- WNK1 (WNK lysine deficient protein kinase 1)
- AFF4 (ALF transcription elongation factor 4)
- PCBP2 (poly(rC) binding protein 2)
- HDAC9 (histone deacetylase 9)
- TBL1XR1 (TBL1X/Y related 1)
- INTS6 (integrator complex subunit 6)
- SLC2A3 (solute carrier family 2 member 3)
- SLC7A11 (solute carrier family 7 member 11)
- PICALM (phosphatidylinositol binding clathrin assembly protein)
- LRPPRC (leucine rich pentatricopeptide repeat containing)
- ADIPOR2 (adiponectin receptor 2)
- FNIP1 (folliculin interacting protein 1)
- SPAG9 (sperm associated antigen 9)
- LPP (LIM domain containing preferred translocation partner in lipoma)
- MACF1 (microtubule actin crosslinking factor 1)
- CTNNA1 (catenin alpha 1)
- PHC3 (polyhomeotic homolog 3)
- IGF2BP3 (insulin like growth factor 2 mRNA binding protein 3)
- TMCC1 (transmembrane and coiled-coil domain family 1)
- NFAT5 (nuclear factor of activated T cells 5)
- CARD16 (caspase recruitment domain family member 16)
- PPP6R3 (protein phosphatase 6 regulatory subunit 3)
- SAMD4A (sterile alpha motif domain containing 4A)
- NPM1 (nucleophosmin 1)
- ANKS1B (ankyrin repeat and sterile alpha motif domain containing 1B)
- CAMK2D (calcium/calmodulin dependent protein kinase II delta)
- CCSER1 (coiled-coil serine rich protein 1)
- TENM3 (teneurin transmembrane protein 3)
- EPHA5 (EPH receptor A5)
- PRKCI (protein kinase C iota)
- LUC7L3 (LUC7 like 3 pre-mRNA splicing factor)
- XPOT (exportin for tRNA)
- ANKRD17 (ankyrin repeat domain 17)
- EXOC6B (exocyst complex component 6B)
- PRKCE (protein kinase C epsilon)
- SMG1 (SMG1 nonsense mediated mRNA decay associated PI3K related kinase)
- HERC4 (HECT and RLD domain containing E3 ubiquitin protein ligase 4)
- EEF1A1 (eukaryotic translation elongation factor 1 alpha 1)
- SIPA1L1 (signal induced proliferation associated 1 like 1)
- HSPA9 (heat shock protein family A (Hsp70) member 9)
- RTN4 (reticulon 4)
- PDGFC (platelet derived growth factor C)
- TPM3 (tropomyosin 3)
- AGAP1 (ArfGAP with GTPase domain, ankyrin repeat and PH domain 1)
- WDR43 (WD repeat domain 43)
- KMT2E (lysine methyltransferase 2E (inactive))
- CCNL1 (cyclin L1)
- CAMKMT (calmodulin-lysine N-methyltransferase)
- FNDC3B (fibronectin type III domain containing 3B)
- RAPGEF6 (Rap guanine nucleotide exchange factor 6)
- GSK3B (glycogen synthase kinase 3 beta)
- PTGES3 (prostaglandin E synthase 3)
- GARS1 (glycyl-tRNA synthetase 1)
- VPS8 (VPS8 subunit of CORVET complex)
- BIRC3 (baculoviral IAP repeat containing 3)
- DENND1A (DENN domain containing 1A)
- REV3L (REV3 like, DNA directed polymerase zeta catalytic subunit)
- USP9X (ubiquitin specific peptidase 9 X-linked)
- FUBP1 (far upstream element binding protein 1)
- TBC1D5 (TBC1 domain family member 5)
- NFIB (nuclear factor I B)
- SERTAD2 (SERTA domain containing 2)
- ZNF638 (zinc finger protein 638)
- ASCC3 (activating signal cointegrator 1 complex subunit 3)
- BIRC6 (baculoviral IAP repeat containing 6)
- DENND5A (DENN domain containing 5A)
- ATF6 (activating transcription factor 6)
- TANC2 (tetratricopeptide repeat, ankyrin repeat and coiled-coil containing 2)
- CNOT1 (CCR4-NOT transcription complex subunit 1)
- SPTBN1 (spectrin beta, non-erythrocytic 1)
- TRIP12 (thyroid hormone receptor interactor 12)
- CAMSAP2 (calmodulin regulated spectrin associated protein family member 2)
- KMT2C (lysine methyltransferase 2C)
- LRMDA (leucine rich melanocyte differentiation associated)
- SCD (stearoyl-CoA desaturase)

Decreased expression (100):
VIM, GAPDH, TMSB10, AREG, FTL, ACTG1, PDE4D, MYL12B, TPI1, RPL35A, CUBN, PTMA, RPLP1, RPS27A, RPS3, HSP90AA1, RPL19, RPS8, RPL26, RPS19, LMO7, RPL34, TPT1, RPLP0, RPS13,
RPL12, RPS16, CNRIP1, MYL12A, RPS6, TMEM123, EIF1, RPLP2, RPS23, MGAT4C, YBX1, TOP2A, RACK1, HMGA1, RPL32, RPL23, SEPTIN7, RPS15, RPL36, RPS21, ZBTB20, IFIH1, RPL11, YBX3, RPL36A,
RPS24, HSP90B1, RPS27, S100A9, RRM2, RPS29, NAP1L1, ADGRG6, PGK1, RPS5, ACTR2, SMC4, BCHE, RPL38, DKK1, COX4I1, TUBA1B, RPS11, KLHL24, RPL37, CALM2, YWHAB, PFN1, RPS14, RPL7A,
DBF4, RPS25, S100A6, IMMT, RPL10A, HSPE1, RPL18, SLC38A2, RPL27, TFPI, CHCHD2, RPS10, RPL28, ARL6IP1, RPL9, RPL37A, MTAP, HMGB1, VCL, TRMT112, NEK7, GCG, TM4SF1, C6orf62, FAM162A

Gene list: c-Kit-IN-1_A-427
c-Kit-IN-1 perturbation in A-427 cell line (Tahoe Therapeutics)
